CPC006 CORL23 6H-pifithrin- ?-10.0
Homo sapiens, Enrichr library LINCS L1000 Chem Pert

Set type: genes differentially expressed after treatment with a drug or compound
Resource: https://clue.io/

Up-regulated or higher (116):
- TFPI (tissue factor pathway inhibitor)
- AURKA (aurora kinase A)
- CDC14A (cell division cycle 14A)
- GPR22 (G protein-coupled receptor 22)
- C5 (complement C5)
- JUN (Jun proto-oncogene, AP-1 transcription factor subunit)
- CYP2R1 (cytochrome P450 family 2 subfamily R member 1)
- ARHGAP25 (Rho GTPase activating protein 25)
- PHGDH (phosphoglycerate dehydrogenase)
- FNBP1 (formin binding protein 1)
- PSTPIP2 (proline-serine-threonine phosphatase interacting protein 2)
- MSRA (methionine sulfoxide reductase A)
- HERC6 (HECT and RLD domain containing E3 ubiquitin protein ligase family member 6)
- BBX (BBX high mobility group box domain containing)
- EDA (ectodysplasin A)
- ANXA4 (annexin A4)
- HEBP1 (heme binding protein 1)
- MAP1A (microtubule associated protein 1A)
- GAS2 (growth arrest specific 2)
- ERLIN1 (ER lipid raft associated 1)
- ASRGL1 (asparaginase and isoaspartyl peptidase 1)
- COPZ2 (coat protein complex I subunit zeta 2)
- EML3 (EMAP like 3)
- FOXC2 (forkhead box C2)
- MNAT1 (MNAT1 component of CDK activating kinase)
- HCRT (hypocretin neuropeptide precursor)
- URI1 (URI1 prefoldin like chaperone)
- UBE2C (ubiquitin conjugating enzyme E2 C)
- DSG2 (desmoglein 2)
- BHMT (betaine--homocysteine S-methyltransferase)
- EZH1 (enhancer of zeste 1 polycomb repressive complex 2 subunit)
- ASXL2 (ASXL transcriptional regulator 2)
- GYS1 (glycogen synthase 1)
- ALDOB (aldolase, fructose-bisphosphate B)
- APEH (acylaminoacyl-peptide hydrolase)
- NREP (neuronal regeneration related protein)
- IGHM (immunoglobulin heavy constant mu)
- REEP5 (receptor accessory protein 5)
- AP2S1 (adaptor related protein complex 2 subunit sigma 1)
- UBQLN2 (ubiquilin 2)
- ADCYAP1 (adenylate cyclase activating polypeptide 1)
- CHD8 (chromodomain helicase DNA binding protein 8)
- MAP2K2 (mitogen-activated protein kinase kinase 2)
- DCTN5 (dynactin subunit 5)
- CACNG5 (calcium voltage-gated channel auxiliary subunit gamma 5)
- AMZ2 (archaelysin family metallopeptidase 2)
- PKP3 (plakophilin 3)
- CCL25 (C-C motif chemokine ligand 25)
- BSPRY (B-box and SPRY domain containing)
- CDHR1 (cadherin related family member 1)
- HLA-C (major histocompatibility complex, class I, C)
- HSP90B1 (heat shock protein 90 beta family member 1)
- AASS (aminoadipate-semialdehyde synthase)
- APOE (apolipoprotein E)
- DUSP5 (dual specificity phosphatase 5)
- ETHE1 (ETHE1 persulfide dioxygenase)
- HNF4G (hepatocyte nuclear factor 4 gamma)
- FBL (fibrillarin rRNA 2'-O-methyltransferase)
- C11orf71 (chromosome 11 open reading frame 71)
- GULP1 (GULP PTB domain containing engulfment adaptor 1)
- C6orf47 (chromosome 6 open reading frame 47)
- PTPN22 (protein tyrosine phosphatase non-receptor type 22)
- HEMK1 (HemK methyltransferase 1, mitochondrial release factors N(5)-glutamine)
- CCDC59 (coiled-coil domain containing 59)
- NCR3 (natural cytotoxicity triggering receptor 3)
- ZBTB3 (zinc finger and BTB domain containing 3)
- JPT2 (Jupiter microtubule associated homolog 2)
- ANP32A (acidic nuclear phosphoprotein 32 family member A)
- MELK (maternal embryonic leucine zipper kinase)
- CD44 (CD44 molecule (IN blood group))
- PTGDR (prostaglandin D2 receptor)
- DICER1 (dicer 1, ribonuclease III)
- UTP14A (UTP14A small subunit processome component)
- HFE (homeostatic iron regulator)
- CAPRIN1 (cell cycle associated protein 1)
- YJU2 (YJU2 splicing factor homolog)
- HOMER2 (homer scaffold protein 2)
- LAP3 (leucine aminopeptidase 3)
- POLG2 (DNA polymerase gamma 2, accessory subunit)
- ABCE1 (ATP binding cassette subfamily E member 1)
- CACNG4 (calcium voltage-gated channel auxiliary subunit gamma 4)
- PSIP1 (PC4 and SRSF1 interacting protein 1)
- CEACAM21 (CEA cell adhesion molecule 21)
- SLC27A3 (solute carrier family 27 member 3)
- CACNA1I (calcium voltage-gated channel subunit alpha1 I)
- FCAR (Fc alpha receptor)
- VWA7 (von Willebrand factor A domain containing 7)
- FOXRED2 (FAD dependent oxidoreductase domain containing 2)
- CNTN1 (contactin 1)
- TRIM13 (tripartite motif containing 13)
- ZWINT (ZW10 interacting kinetochore protein)
- CAPZA2 (capping actin protein of muscle Z-line subunit alpha 2)
- GOLGA2 (golgin A2)
- INHBE (inhibin subunit beta E)
- ZNF586 (zinc finger protein 586)
- IQCH (IQ motif containing H)
- LST1 (leukocyte specific transcript 1)
- SYNGR3 (synaptogyrin 3)
- PPCDC (phosphopantothenoylcysteine decarboxylase)
- RITA1 (RBPJ interacting and tubulin associated 1)
- PRCP (prolylcarboxypeptidase)
- ITGB1 (integrin subunit beta 1)
- ERG (ETS transcription factor ERG)
- AKAP8L (A-kinase anchoring protein 8 like)
- AK2 (adenylate kinase 2)
- PTK2B (protein tyrosine kinase 2 beta)
- MPIG6B (megakaryocyte and platelet inhibitory receptor G6b)
- HSPH1 (heat shock protein family H (Hsp110) member 1)
- VIPAS39 (VPS33B interacting protein, apical-basolateral polarity regulator, spe-39 homolog)
- AGGF1 (angiogenic factor with G-patch and FHA domains 1)
- RHOV (ras homolog family member V)
- BAP1 (BRCA1 associated deubiquitinase 1)
- GYG2 (glycogenin 2)
- GLP2R (glucagon like peptide 2 receptor)
- KLHL21 (kelch like family member 21)
- DOCK9 (dedicator of cytokinesis 9)

Down-regulated or lower (52):
FGFR3 APC2 ADRB3 FGFR4 COX7A2 TMCO1 CTTN PRUNE1 PDE4DIP CADM4 HIP1R DAXX ABHD2 CD164 TOR1A CD3E CCL5 RAC2 ATP9A ARID5B GUF1 OSBPL7 INO80B HESX1 PTPRA
TNFRSF25 SLC22A17 NRSN2 ADRB2 COPB2 ETF1 CCDC33 HSPA13 KCNK7 PYGL TCF7 BRD4 BLOC1S1 FXYD6 SNX11 CIB2 TARBP1 MTCL1 INHBA ACTN1 ADK EIF1 DHX29 EHMT1 CD33
BLNK OR2W1
